Organism: Homo sapiens
Source: Harmonizome dataset Carcinogenome Chemical Perturbation Carcinogenicity Signatures
Set type: small molecule perturbation
Association: gene-small molecule perturbation associations by differential expression of gene following small molecule perturbation
Measurement: gene expression by L1000 assay

Increased expression (68):
CASP2 E2F2 MAP7 MEF2C ST3GAL5 KIF5C MTA2 DCUN1D4 THRAP3 ANKRD40 AGR2 WDR76 CWF19L1 NUTF2 CERK HIPK3 NOL3 MDM4 TOMM22 PRPF39 BAALC TNRC6B STAT2 HNRNPH1 PUS7
HNRNPL SLF2 CLDND1 INCENP CNRIP1 NFYA SNRNP40 IL13RA2 PXDNL SSR3 RBBP5 SYTL3 FIS1 TPPP WEE1 RAD54L2 TAF9B ABHD17B TPM3 STRN3 ODF2 SIRAL2 SCARA3 IL17B MYH3
DSE RAB8A PRM2 SRSF6 CASQ2 CCT7 STT3A DHX15 DPM2 TRMT11 TPD52L2 CD34 ARGLU1 TBCCD1 TMEM101 U2AF2 CHTOP LRBA

Decreased expression (49):
GDF15, S100A8, TXNDC9, CDKN1B, YME1L1, PSMG1, NSDHL, CLTB, HMG20B, LSM5, HS2ST1, KRT14, MT2A, NGRN, NANS, ANXA11, TNFAIP8, PRCP, ABI1, ZNF197, VPS33B, ZNF268, TCF7, CD3D, FAM3A,
TRIM24, SLC24A3, PPM1H, CHFR, CD74, AOC1, DYNC2LI1, ERI2, ZNF354A, MMADHC, CALML4, TAX1BP1, PRR15L, LYZ, CD81, TFPT, ACTR1B, SLC6A14, MZT2A, KIN, GGCT, TIRAP, KLHL36, TZMP1

Gene set: CRCGN017_MCF10A.WT.HP_24H:A07
acetohexamide 100.71 um perturbation at 24 h in MCF10A.WT.HP (Carcinogenome)
